Organism: Homo sapiens
Source: CM4AI KOLF21J CRISPRi Gene Perturbation Atlas, Harmonizome

Up-regulated genes (175):
ACTL10, ADAM29, ADAMTSL5, AIFM3, ALOX15B, AMPH, ANKRD30A, APOL1, AQP7, ARMCX5-GPRASP2, ARSI, ART4, ASPA, ATP8B4, AVP, BAHCC1, BPIFC, BSX, C18orf63, C1orf146, C9, CAMK2A, CARD9, CASQ1, CCDC27,
CD244, CD69, CDK5R2, CEP112, CFP, CHRNB4, CLDN5, CNOT11, CNOT12, COPS8, COX6A2, CPLX1, CREBZF, CTXN2, CXCR5, CXorf65, CYSLTR1, DEFB131B, DNAAF4, DUS3L, DUSP13B, EFCAB12, EIF3D, ELAVL2, ESCO1,
ESPNL, EXOC1L, FAM186A, FAM221B, FATE1, FCN3, FKBP1C, FLACC1, FNDC11, FOLR3, FOXC1, FOXE3, FOXG1, FRMPD1, GFI1, GNB5, GP1BA, GP1BB, GPR35, GPR37L1, GPRC5A, GUCY1A1, H1-6, H3-7, HDC,
HLF, HNF1A, HNRNPA1, IDI2, IL31RA, IL5, IRX1, ITK, ITM2B, KCNH3, KCNMB1, KDM1A, KIF12, KRT86, LIPH, LYNX1, LYZ, MAB21L3, MAB21L4, MDFIC2, METTL21C, METTL4, MGAT4D, MLC1, MOS,
MRPL20, MTHFD2L, MUC15, MYF6, NCOA2, NEURL1B, NGB, NHLRC4, NKX2-6, NLRP14, NPIPA8, NR5A1, NUDT21, OOSP1, OR2F1, OR5H2, ORMDL1, P2RY2, PABPC1L2B, PCDHGB7, PDE1B, PITX3, PLA2G2A, PLCZ1, PRDM16,
PTPN20, PTRHD1, RAB34, REXO2, RLBP1, RUFY1, S100A2, SASH3, SERPINB7, SERPIND1, SGCA, SH2D1B, SKOR1, SLC10A6, SLC16A5, SLC38A11, SLC9D1, SLF1, SNPH, SPATA22, SPINK6, SPINT3, SRL, SSMEM1, SYNGR4,
TAF9B, TAS1R1, TAS2R5, TAS2R50, TENT5D, TG, TGIF1, TMEM88, TMX2, TNFSF4, TNNT3, TNR, TREML2, TRIM15, TRIM73, TSHZ1, TUBAL3, VAV1, ZAR1, ZDHHC14, ZMYND10, ZNF575, ZNF722, ZNF853, ZWILCH

Silenced gene: CCNL2
